Procainamide (hydrochloride)_NCI-H2122
Homo sapiens, Harmonizome dataset Tahoe Therapeutics Tahoe 100M Perturbation Atlas

Procainamide (hydrochloride) perturbation in NCI-H2122 cell line (Tahoe Therapeutics)

Set type: drug perturbation
Association: gene-drug perturbation associations by differential expression of gene following drug perturbation
Measurement: gene expression by RNA-seq

Increased expression (100):
GAPDH, NDRG1, VIM, GBE1, RPS6, FTL, HSP90B1, ELL2, KMT2E, EFNA5, RPS12, PDE10A, RPS8, ENO1, PLOD2, KCNMA1, RPLP2, TRIO, NAMPT, LDHA, FLNB, ERRFI1, GOLGA4, IGF2BP2, RIGI,
ELP2, HSPA5, SERPINE1, IMMP2L, UGCG, HMGA2, PTMA, CD44, OGA, NFAT5, HNRNPU, BHLHE40, PGK1, SRPK2, ZCCHC7, TSC22D2, BTG1, HILPDA, DDIT4, RPLP1, ATP13A3, RERE, STC1, KMT2C, CALR,
GMDS, AKAP12, GPHN, PTPN14, SERPINE2, DST, HSP90AB1, PIK3C2A, MTSS1, RNF149, TAS2R14, ASPH, MEF2A, ERC2, PLAUR, CRIM1, MT2A, HIF1A, RAB5A, ETV3, FAM13A, YTHDC1, TMSB10, MBNL1, PDLIM5,
PPP2R2A, FRMD5, DTNA, RPS29, DOCK4, KDM5B, WSB1, EEF2, RPS19, EIF1, PUM1, PHLDB2, IFIT1, ANO6, GIGYF2, PTGES2, CMSS1, EIF2AK3, REV3L, CNOT2, FHIP1A, VDAC1, COL6A3, DLG1, ADM

Decreased expression (100):
LMO7 SEMA3C MUC16 ATOSA LAMC2 MYO1E MGAT5 PARD3 ERO1A CEACAM5 PITPNC1 CEMIP ATP2C2 GRB10 CEACAM6 BACE2 PTPN12 CD55 SMURF1 KIF13B PTPRM LIMCH1 FNDC3B LAMB3 TJP1
SEMA4B INPP4B TBC1D8 SAMD4A GPRC5A ZSWIM6 RAB11FIP1 TCF7L2 MACC1 GULP1 LRRFIP1 CYP3A5 GPCPD1 ANXA2 SPNS2 HNRNPC TJP2 OSMR USP34 SLC7A2 NEBL ABHD17C SMOC1 TGFA MYO6
RNF213 LGALS3 PLSCR1 ARFGEF1 CD46 STEAP4 CMIP CPEB4 SSH2 PATJ ERBIN INTS6 SLMAP MCU RBM47 APBB2 ASH1L ANTXR2 PARD6B HERC4 BMAL2 SMAD3 AHNAK DYRK1A CD2AP
EPS8 ARHGEF4 TMEM165 S100A9 KATNBL1 CATSPERB ANKRD36C ZNF185 HLA-A PRDM1 FOSL2 RICTOR CNKSR3 FN1 SCEL PAFAH1B1 AKAP13 SOX4 MAN2A1 ZFAND6 GSK3B PPP3CA FTH1 HMBOX1 SPDYA
